Organism: Homo sapiens
Source: Enrichr library LINCS L1000 Chem Pert
Set type: genes differentially expressed after treatment with a drug or compound
Resource: https://clue.io/

Up-regulated or higher (89):
DPM2 CFH CUL5 HTR5A TANC2 ALG8 CNTN5 DST FBXO9 HNRNPA3 PTPRO ABCF2 FRS2 CLN5 PDGFRL ULK2 AK2 GUF1 DICER1 TM9SF1 GGCX PSMB5 RPAIN KRT31 ITGB2
AGK HUS1 ACAA2 PRR14 GZMK APMAP ITGA8 HFE EDNRB CRH FOSL2 ZNF83 ALDH4A1 RADX CNTN2 COPZ1 EDA H2BC8 PPIA CASP6 PPFIBP2 AAMDC EYA2 GREM2 KBTBD2
ETV2 P2RY2 AKAP13 ALMS1 ZNF821 DTX2 PPP1R17 EDAR EAPP HIC2 SMNDC1 CALD1 ALDH7A1 PSMA7 GOLGA2 DUSP22 ERO1B INF2 JUN CYP4A11 POU5F1P4 HCCS JPT2 ADCYAP1 CRYZ
SYDE1 CEP164 KCNN4 PECR PPP2R5D CFAP68 BTN3A2 FGA GYG2 ACTL7A RTN3 COQ8A PTPRF ARHGEF17

Down-regulated or lower (75):
ABHD2, ABHD4, ACOT13, ACTB, ACTG1, ADCK2, AKT3, AMZ2, AOAH, APOOL, ARHGAP25, ASB1, ASIC1, ATP6V0E1, BABAM2, BAD, BCL10, BTG3, CCNB1, CD7, CD86, CDK2, CENPA, CEP135, CES3,
CGREF1, CHD3, CHMP6, CLPP, COX7C, CPA2, CREBL2, DAXX, DEGS1, DENR, DNPH1, DPY19L2P2, DSP, DTNB, DUSP3, DYNLL1, ELK4, ESRRA, EVA1B, FKBP4, FMO2, FRMPD4, GFI1B, HAUS7, HCG4,
HPGDS, HROB, KNOP1, LAMC3, MAPK13, MBNL2, MROH9, MYL9, NALF2, NTRK2, OXCT1, RPN1, RRS1, SATB1, SNCA, STAT5B, TEDC2, TFDP1, TIMM17B, TMEM258, WASHC3, ZSCAN18, ZSCAN2, ZSCAN5A, ZSWIM1

Set: CPC014 MCF7 24H-gr-231-10.0
